GSE125862 2 V 1 DEXAMETHASONE HUMAN
Homo sapiens, Enrichr library RummaGEO DrugPerturbations 2025

Study: GSE125862
Set type: genes differentially expressed after treatment with a drug or compound
Resource: https://rummageo.com/

Up-regulated or higher (973):
ATP6V0E2, SLC15A4, GPT, CAND2, FHL2, LSP1, MPC2, CHPT1, PAQR9, EIF1B, FABP3, UQCC5, TNFAIP2, NHLRC1, CLEC10A, ADCY5, KCNJ4, GNPAT, RAMP2, ARHGAP30, PLBD1, SIRPG, PXMP2, HEY2, PHACTR1,
NOAZFP, SLC41A1, ACACB, ITIH5, SOX17, IRAK3, MAOB, SLC25A20, FPGT-TNNI3K, PDE4DIP, PKD1L2, PTPRB, PDE4A, TXNRD2, MAEL, JMJD7-PLA2G4B, KLHL36, SYNPO2, DELE1, C1QTNF2, CCM2L, SH3RF2, TMEM139, RHOQ, PIK3R3,
MYH14, RGS6, PTCD3, MAN2C1, MMRN2, PARVG, LILRB5, ATF7IP2, SOX13, NAALADL1, STAT5A, ECI2, NDUFB3, EVI2B, PIK3R6, CFLAR, ADRB1, IFI27, DECR1, GIMAP6, FMNL1, BCKDHA, XIRP2, PEX5L, OAS3,
KIAA1614, FN3K, EPB41L4B, HJV, PCCA, SH2D1A, ECHS1, TUBA3C, GRAPL, C8orf88, CKM, ACO2, SLC25A34, KCND3, SMIM20, TRIM22, ZNF506, AMIGO1, DCUN1D2, CTSG, MS4A14, AIF1L, ZNF727, HSF4, ATP5MK,
TMOD1, SPI1, DGLUCY, GALT, ATP5IF1, OASL, SPAG8, MS4A7, DIPK1C, DPT, HADHB, DGKG, CTSS, CD274, GSTM1, BAG3, AS3MT, SOAT1, SBDS, ZNF595, PCDHGA3, MOAP1, TNS2, SLC49A3, CTLA4,
C3orf18, PTGDS, ZFYVE28, IFI44L, CYB5R1, KCNJ8, PINK1, CLMN, GOLT1A, VDAC2, PHYH, SPARCL1, FHL5, IFTAP, SPESP1, CASP10, VN1R1, GIMAP4, ZNF433, REM1, MACROD1, LDB3, NKAPL, C5orf63, ATP5PD,
ADCY4, CLEC14A, SRARP, TXNIP, SUCLG1, CARD6, CEACAM21, C1orf115, LDHD, SELENOP, SPMIP6, OAS2, MX2, SDHA, COQ10A, RIC3, CRACR2A, GZMH, PARVB, SCN1B, HSPA6, GSDMC, CFH, ALPL, FAM227B,
PPP1R3G, LYRM9, ABCC5, MAP7D1, MDM4, ARHGAP10, TEF, SLFN11, COX6A2, BLCAP, MYH7, DNAAF3, GPAT3, NCKAP1L, MDH1, TAL1, PEX11A, RFX2, ACE2, SCGB1D2, GABARAPL2, NFASC, NDUFA9, CCND2, ITGB2,
SPAM1, ATP6V1E1, PGR, PROB1, PNPLA7, KCNQ4, CDK18, SMOC2, TPCN1, SHE, SMYD2, ATP5MC1, AQP9, CCDC88B, RPIA, SNAPIN, CRYM, NDRG2, PLIN4, PTPRM, RASGRP3, RMDN1, COQ8A, TMEM116, TENT5C,
GMPR, SEMA3B, SH2B3, VIT, PARP10, NRN1, INHBB, ACSS1, CRY2, CAVIN4, YPEL3, GCDH, NLRP1, GALNTL6, MB, C1QC, HMGCL, RPL3L, PDK4, EBF1, ALDH6A1, ZNF875, DOCK3, FABP4, SLC28A1,
HSDL2, COL4A3, TNNI3, MLIP, FGF14, LILRB2, USHBP1, NPHP1, TREM2, HDAC11, KANK2, ACOX2, ZNF540, CTSF, CTSD, BIN2, FCER1G, LARGE1, SUPV3L1, MYZAP, TIGIT, ADGRE5, NDUFAF5, CARD16, PNPLA4,
GFAP, MOCS2, CLUH, CENATAC, IGFBP7, STAB1, ARRDC2, MRPS23, LYRM1, CSRP3, PPP1R3C, ACVRL1, IVD, MRPS18B, ADORA3, TRPM4, HSPB8, SCPEP1, PLGRKT, NDUFA10, GRIP2, AQP7, COXFA4, C6orf136, PDK2,
CDC37L1, TMEM182, ABRA, KANK3, NDUFV3, SLC30A2, PHKG1, LMNB2, MTLN, PHF11, CYYR1, RNASE3, N4BP2L1, NFS1, ACTN2, ACE, MISFA, C1QA, DBNDD2, FAHD2B, CBX7, PYCR2, RNF115, CCL18, ANXA11,
MRPL46, TIE1, CPA4, TREX1, COX7B, APOO, TMSB4Y, EIF1AY, RBP7, TMEM9B, ACOT1, TLL2, LMOD2, ADAP2, ATP5F1C, FAM124A, PSMD8, CD28, DDX3Y, COBL, ALDOC, NOL3, ADRB2, SOD1, ALDH2,
ZNF438, GNA15, MTERF2, SGSM1, CASQ2, VSIG4, IDH3B, GARIN1A, UQCRFS1, RASL12, LMOD3, C1QB, ESRRA, SIGLEC7, THNSL2, COL4A4, KCNE1, SLC5A1, ZNF750, ZNF559-ZNF177, RABGAP1L, ADRA1A, FAF1, DNAJB6, NALF2,
PCDH12, PAIP2B, PTPN3, MYOM1, AVPR2, GRPEL1, WDR31, CALM1, FLYWCH1, PSTPIP1, CELF6, CMYA5, MEOX2, C11orf71, FXYD1, FGF1, NPAS2, STARD8, NOTCH4, KLHL41, PDE1C, CD1C, FGGY, ARHGEF15, BTNL9,
MYOM3, SPTBN4, CD300LG, RBPMS2, PFKM, AHSP, EFHD1, CCNI, RNASEH2B, SPAAR, XAF1, GPR137B, C14orf180, PPIF, FCGR3B, DIRAS1, PLA2G4C, DPYSL2, SYNM, ESR1, MRPS5, GSTM3, COQ9, AQP7B, CHKB,
TKTL1, ISCU, ZSCAN18, ADSS1, FHIT, RPS4Y1, NUDT8, RNASE1, PACSIN3, PIK3R5, MOCS1, DENND3, FBXO40, DCAF8, FGR, RAB40B, NLRC3, PPARA, CEBPZOS, CLEC3B, VWF, ALAS1, CCDC9B, ZBTB16, GPD1L,
MYOM2, HSPB3, RNASE7, MAPKAPK2, GIMAP1, ATP5PB, CPTP, C1orf162, RERGL, SCN4B, ZBTB47, MPEG1, THSD1, MTURN, VIPR2, TNFRSF25, LOC112694756, MYPN, ANKRD1, SNX20, DHODH, UQCRC2, EIF4E3, STK17A, SLC12A7,
PDE7A, SYNPO, NMRK2, KLF15, EYA4, KLK11, FOLR2, KIF17, CPVL, TINAGL1, PCP4, CMC4, UBE2QL1, GSTM2, OPTN, CRYAB, GSN, ARIH2, ASB12, ADPRHL1, ZFP92, QDPR, TMLHE, NDUFS2, FAM153A,
IDH2, AGAP2, KIZ, GLDN, DGKZ, RENBP, ADGRF5, MPC1, MRGPRE, CX3CL1, ANO2, MAOA, GLP1R, IP6K3, SLC2A4, FAM50B, VSTM4, TMEM204, LRRFIP2, BMX, RASGEF1A, COQ6, FGD2, INSYN1, DUSP13A,
ADHFE1, NFIA, DNHD1, TIMMDC1, TMEM143, ACYP2, LILRA1, CFAP61, ARHGAP26, MYO7B, CD9, EPAS1, HDHD5, HIBADH, ADAM33, PNPLA2, NUDT7, SLC1A3, KLHL30, TRIM54, COQ3, BZW2, F8, TENM2, RASSF4,
PSMA7, LYVE1, GABARAPL1, DNAJC15, HCLS1, ASB15, NFIB, CCR2, SDHB, KIF1C, PRICKLE1, FAM162B, MRPL10, ATP5PF, ZBED1, TAFAZZIN, RGS11, DIPK2B, RAPGEF3, OTUD1, OXA1L, CDKN2C, PTDSS1, TMEM236, SEPTIN4,
MPO, NDUFS4, PALMD, CASP4, TRIM63, ZNF563, PGAM2, SMTN, FUNDC2, PGM5, MSRA, CNBP, TM7SF2, MRPL16, CPAMD8, FGD5, HHATL, SCNN1B, MS4A6A, FYB1, MRPL35, CLYBL, PRODH, VSIR, CIMIP2C,
NDUFV1, CALHM2, GPX3, TUBAL3, SLC15A3, TOM1L2, ABTB1, PEBP4, SPATA24, MYOZ2, ZNF177, CALCOCO1, SPNS3, C22orf39, HADH, FAM180A, CIMAP1B, FGF12, CFL2, ADIRF, KDM5D, G0S2, CARNS1, NIPSNAP3B, SCARF1,
COX17, SHANK3, PPP1R1C, DNAJA4, UQCC1, BCL2L13, FZD4, GLYAT, DPY19L2, UPB1, TRIM7, ZNF106, HSPB7, ASB4, CLIC3, CLEC1B, TNFSF8, ANAPC13, MAPKAPK3, NDUFA6, ABCB4, RCAN2, PDHA1, ATP5PO, CMBL,
CSTA, COX6C, HSBP1L1, RPS6KL1, TSPAN9, GIMAP7, CD53, RORC, STARD13, TANGO2, MDH2, CAV3, ABCC8, MRPS25, TPD52L1, MYO1F, OGDH, HLA-DMA, CISD1, JAM2, ZNF717, RETSAT, CPT1B, ZNF502, BSG,
LDAF1, NDUFB4, UBAC1, PLPP7, DBI, ATP1A3, PRPF40B, MKNK1, ATPAF2, RGN, LIMD1, RTP4, GPIHBP1, CCDC93, UBA7, LRRN4CL, DES, GALNT17, CADM3, APOBR, TTR, PRKCA, GLIPR1L2, P2RY2, ZBTB4,
CD34, ZMYND12, DNAJC19, DAZAP2, NLRX1, IGSF5, ATP5F1B, NFIX, NDUFAB1, GPR174, MTUS2, NDRG4, KCNJ11, MGST3, MYL2, CSF1R, GLRX, DDO, CLIC6, ENG, UBE2D4, LCP2, DAND5, TUBA4A, RETREG1,
LYNX1, GNG11, MGLL, PLCXD3, ACAA2, DIO2, NDUFB5, C19orf18, APOL3, SLC25A4, KIF9, COX5A, CD52, SIGLEC1, ITM2A, SIRT5, TRIM4, MTIF3, FMO3, FXN, GOT2, CHCHD10, CALCOCO2, ACAA1, HSPA12B,
ADI1, NFKBIA, ARHGAP4, DYNLRB2, MRPS9, EMCN, VDAC1, KBTBD13, ACOT2, PLA2G5, PYROXD2, CYP4F12, CKMT2, UQCRB, SLAMF1, PLEKHA2, ASB18, GNLY, ARHGAP27, CD163, AIG1, FOXD3, PPP1R12C, RBM28, ASB10,
MLXIPL, CRYGS, RAB3A, TNNT2, MRPL1, CIITA, ACSL5, SPTB, NDUFAF6, FAHD2A, NOSTRIN, ALDH3B1, SGCD, CTSK, CPQ, PERM1, SLC13A4, BDH1, MTMR14, KLRD1, KBTBD12, HLF, MLPH, DHRS11, SGCA,
TASL, CD209, AREG, MRO, GSTK1, SAMD4A, CAVIN2, MYBPC1, HRC, ART3, NHERF2, F13A1, RGCC, TMT1A, ATP5MG, LMAN1L, ZNF439, FAM78B, RD3L, ATPAF1, CD36, SDHC, CUTC, ANK1, PDE2A,
BHMT2, NT5C1A, TMEM88, PIK3R1, TLE5, RHBDL2, ALS2CL, HIGD1B, ZC2HC1C, TDRD10, SYBU, TEKT4, TNS1, NLRP4, SLC6A8, CLEC1A, SLC27A1, SLC29A1, NLGN4Y, BMERB1, CDH5, GPR17, GATD3, KGD4, PTGDR2,
DYRK3, SGCG, HLA-DMB, GAB3, HYDIN, COXFA4L2, OPLAH, ENAM, LINGO4, TMEM273, PECAM1, REEP1, S100A1, CLIC5, TRAK2, ASB11, CYP2J2, TUBA8, CACNA2D3, DOCK5, SLC25A11, HLA-F, CHCHD7, LGALS3, LONRF2,
TYRP1, CD3E, PGAP4, ANKH, EIF4A2, PLIN5, IL10RA, SLC26A9, SRL, OBSCN, ATP5F1A, GJC3, ABHD1, SLC25A3, SH2D3C, CABP1, LDLR, SEMA3G, RAMP3, RAI2, UQCRC1, WBP2, MAST4, FITM2, KLRF1,
MX1, PCOLCE2, SLC4A3, ARHGAP25, TSPYL5, GPR68, MYBPC3, EML2, VDAC3, DHX58, PRXL2C, MYO15B, MS4A4A, CASP1, NDUFAF1, ANGPTL7, NUDT16, HSPB2, PATJ, NDUFA8, PTPRN2, NIBAN1, DDTL, NOL6, MRC1,
CYTIP, ETFA, FBLN5, MFN2, SRPK3, TNXB, ANAPC16, NDUFV2, LDHB, EEF1A2, ATP5MC3, ITGAX, MYCT1, COX10, EXOG, MLF1, ACSS2, PCDHGA5, HERC6, SSTR5, DPEP2, LPL, DTNA, ROBO4, STEAP4,
DOCK6, NACA, TGFBR3L, CAMK2B, HADHA, MYL3, CD40, PPM1K, CRADD, ECHDC2, SKP1, TSFM, ACADVL, AKTIP, PRELP, RILPL1, PARD3, DUSP3, ACADS, APOL1, C11orf21, ANXA7, PRKN

Down-regulated or lower (456):
LRRTM1, NUAK2, P3H4, SLC17A5, ELOVL6, LOXL4, SQLE, PABPC4L, MUSK, CTSE, SLC22A23, C12orf75, PHGDH, STT3A, HS3ST4, EPHB2, SNCAIP, SEMA7A, PCDHA12, UGDH, NEO1, PPP2R1B, REG3A, CCDC198, SLC9D1,
AUTS2, SPINT1, RIMS3, DACT2, UGT2B7, ADAMTS16, ST14, RGS4, TOX3, EMILIN1, TUBB2B, RNF145, TENM3, NSD1, SACS, SLC44A4, B4GALNT4, TNFRSF21, SSH1, PRSS2, JAG1, AGRN, TAFA4, FKBP7, HAS2,
PAPPA, SEPTIN6, RUNX1, SEC24D, GPC6, CFI, TCF7L1, RCC2, OSTC, NONO, AFAP1, KRT19, KCNH7, KLK6, CASK, SNAP25, MAGEA6, PCDHGB6, TPBG, TMEM158, OLIG3, BLACAT1, ITGA3, MAGEA4, TANC2,
SST, ENTPD7, SULT1E1, RYBP, AGR2, COL4A2, NR0B1, MAP4K4, BACE1, GOLM1, PSAPL1, NRG3, GTF3C4, PTPRQ, ARMC9, SDK2, YWHAZ, CCNB2, DHRS9, INPP5F, PIANP, KCNG1, UGT2A3, LMNB1, SMOX,
KIF4A, DNPEP, LYPD1, ITGA8, SORCS3, RASSF3, HYOU1, AMOT, CMTM6, FKBP10, TGFBI, TUBB3, GPR161, CENPF, GABRA3, BCL9L, HMGCR, COL2A1, TGFB2, PRR15L, ZFP36L1, CNTNAP1, MXRA5, LAMA1, TMEM35A,
CDC20, CACNG7, MEIS3, ARSL, SLC9A7, SOAT1, S100PBP, PCDHAC1, PXDN, OVOL1, BASP1, TYRO3, PCDH8, CD24, ITGA11, PRSS12, PHLDA2, ARL10, MORF4L2, ENC1, NLRP2, ASXL1, R3HDM1, ETV5, STARD4,
ROBO2, CDH11, LRRC4B, NREP, SHISA2, VIM, STRA6, MPG, CPA6, FOXJ1, RTL1, GPR87, CGNL1, CDKN2B, COL1A2, HSFX2, LRFN5, POGLUT2, GRIA3, DRP2, GLB1, CUX2, IGFL2, UGT2B11, NTS,
SERBP1, PLPP4, GALNT2, TSPAN6, COL1A1, DGKI, ACLY, TTF2, TNNC1, HUNK, KIF21B, MKI67, PTHLH, LRRN4, KRT32, SLC38A5, HCN1, CHD3, EFNB3, PCDH10, NID2, MMP12, NYAP1, PGM3, ADGRB2,
PIEZO1, ANKRD52, PSAT1, CAPZA1, GDF2, FOXA3, RRM2, PLXNA4, ACTBL2, RAI1, NXPH2, DZIP1, PVALB, MFAP2, SIPA1L1, MYH10, LYPD6B, SEC23B, KEL, CD200, CHSY1, CEACAM5, MEST, MYRF, SPON1,
TDO2, MORC4, IKZF4, MAGED4, LTBP1, BMP5, CHRM3, DCLK1, MAGEH1, SCG2, RDH11, PTCHD1, FZR1, SLC12A8, ANLN, ZFHX2, FAM114A1, CXXC1, FADS2, SCUBE3, FGF13, HACD3, CLIP2, DIPK2A, FRAS1,
PDYN, ZBED4, TRABD2B, NDST3, RCC1, FLRT3, SLC25A15, SV2C, PJA1, ADGRA2, RPN2, CADM4, AGPAT4, USP27X, MYO1D, FRMPD3, HIVEP3, RNF24, MAB21L2, BMP1, SLC36A4, CLCN5, MAGED4B, ATP8A2, TTYH3,
NUP205, TFPI2, PLP2, C1QTNF1, SLIT2, MYCN, LOXL2, COL6A3, WASF1, EGFL6, CCDC120, CRACD, TTLL4, LZTS1, SCML2, DPYSL3, STMN2, MAGEA2B, TM4SF4, IGFBP3, PGRMC1, FSCN1, BUB1, KIRREL2, ADAMTS20,
SALL2, MEX3A, HNF4G, PYCR1, TET3, CGN, NOL4L, BCAT1, HS2ST1, PABPC1, MEPE, ARID3A, ARSI, NFATC2, UNC13C, TIMELESS, PLPPR5, LHX1, PEG10, PRSS22, SEZ6L2, PTPN13, TNFRSF10B, SLC7A3, HMGB3,
PLAT, FOXA2, CLDN6, PTPRN, LRCH2, KANK4, ACTN1, MAGED1, SYT1, ZNF436, CLEC2A, CRISPLD1, NYNRIN, CDK1, PDLIM4, PLAGL2, KIF3B, LGR5, SERPINA7, ESRP1, GPR50, ONECUT1, C1QTNF6, NRG1, FAM107B,
BACH2, AMMECR1, ARHGAP28, BZW1, DSC3, USP42, TPST1, TENM4, EN1, HNF1A, GRIK5, P4HA2, KSR1, UNC93A, XXYLT1, PNOC, COL11A1, RAB3B, COL5A1, TPX2, FGFBP1, TXLNG, CLSTN2, DSEL, POPDC1,
CHD4, BCOR, DACT1, IGF2BP2, SYAP1, ABCA3, MMP10, MYOCD, RAI14, ISX, TRO, PDIA5, FOXA1, PHOX2A, EZH2, PCDHGB4, SPINT2, MRC2, ADGRV1, SOX4, CDH8, MNX1, IGF2BP1, SLC35F3, EPCAM,
NRP2, HOXA13, PTPRS, MMP14, DGKK, CBX5, XYLT1, ARMCX4, NETO2, MAGEA2, GRHL2, SCG5, E2F7, SLC35D3, FAM171A2, NAP1L3, HOXB8, IRX2, LAMC2, SLC41A2, ADGRG7, DCHS1, IGF2, BNIP5, SMLR1,
KCNJ3, WWC1, IGSF3, KDM5B, CAMK4, PTGIS, SULF2, ARHGEF40, CNTNAP2, EVX1, RRBP1, RBBP8NL, PRSS58, SMARCC1, C14orf39, P2RX1, STC2, SLC37A3, NIPAL4, PDIA4, ALDH18A1, DOK4, PTK7, SERPINA5, NRAS,
DAPK1, CASP3, FBXW8, KIF26B, GLIPR1, MARVELD1
